TWIST1 (DataSet_01_254)
Homo sapiens, KnockTF

Method: differential expression after knockdown or knockout of a transcription factor or cofactor; direction is not given

Most changed genes, in the source's order (500):
CXCL8, RFPL4B, C3, NKD2, IL6, IL1B, KYNU, TFPI2, IL1A, TCIM, ADAMTS8, PLAT, CXCL1, DHRS3, CXCL6, SAA1, HLA-DMB, P2RY14, CCL20, UNC5B, ANKRD1, TXNIP, ANXA10, WDR86, LRRC74A,
OXTR, HSD11B1, ADAMTS9, PLXNA2, TTLL2, ERG, LY86, RGS4, IL33, HBG1, CMKLR2, GABBR2, TM4SF1, DSCR8, PTGS2, ANOS1, PLA2G2F, CXCL3, SAA2, HS3ST1, HBE1, NINJ2, ATP8B4, NEFM, FOXC2,
SPRY1, RGS2, CCL11, HHIP, BMP6, KCNK12, CCL2, P2RY12, SLC16A4, DOK5, TIMP3, SLC24A3, CASP12, ESPNL, SOD2, SVEP1, PODXL, AKR1C3, CDH18, WFDC1, RAG2, GALNT14, CHI3L1, OLR1, ANO5,
OR10G7, GBX2, DCN, FGF7, SLC40A1, PDE9A, WNT10A, PTPRB, CYTL1, SST, NTM, MAL2, NR4A2, NPPB, TAGLN, ENC1, ACP3, MEGF6, GDF6, SPP2, LMAN1L, KRT34, HBBP1, CCL7, LOC157627,
PSME2, CDC42EP3, CD3E, SNORA12, CSF3, FAM43A, RIPOR3, LYPD1, HGF, CXCL2, HAPLN1, SNORA46, RGS18, ALDH1A1, PDK4, SERPINE1, LOC606724, XDH, HAS2, FGF13, XYLT1, DPP4, MX1, SBSN, LCP1,
NRXN3, PTGES, UBL4B, SLC2A9, HSPB3, MALL, AOC3, RBM15B, ARHGDIB, L1TD1, LRRC15, ICAM1, GALNT15, TCF21, MFAP4, H19, HOXB8, VCAM1, SLC25A27, SERPINE3, DNM1P35, LOC100240734, SELENOP, RELN, LINC00473,
TMEM163, FAR2P1, RARRES1, APC2, HSD17B2, MFAP5, FGL2, AKR1C1, FCRLA, STK32A, PLPP4, ZNF687, LOC100132111, TNFRSF9, ACTG2, FOXD1, PDE1C, IFIT1, CALD1, SLC16A10, LOC401431, FAM50B, LOC400236, SERPINF1, CCDC85A,
HDHD5-AS1, GRP, MGP, SNCA, GDNF, ADRA2C, GREM2, RTL3, PADI1, TUBA1A, NFE2, CLDN1, CCDC68, LOC100192379, ATP10A, SLCO2B1, CBLC, ACAN, TNFAIP6, MEX3B, H1-9P, EPHB1, CFAP276, GDPD1, CYP1B1,
C6orf15, SHISA2, CACNB2, NREP, IGFBP5, ANO4, PLCXD3, SLFN14, NPTX2, CLDN14, FLT1, RSPO3, RYR3, CEMP1, LTF, LIPH, TMTC2, UTP25, NGRN, OSR1, SLC38A5, CSGALNACT1, NAF1, NUCLEOLIN, RELB,
FGFR2, ACTA2, CCDC190, FRMD6, NINJ1, ODF1, NNMT, INE1, LMO2, RLN1, CDH13, TSPAN2, LOC100192378, PRR22, SYNPR, PTPRR, CLEC3B, BCL2A1, ECSCR, TTLL11, GNG2, SHC4, LINC02913, SLPI, HBB,
LOC100129316, DGKI, FLJ22536, HRK, MTHFD1, MCTP2, PDGFD, PRL, TMEM72, ASB2, TBC1D8, SH2D5, FOS, DRD2, MITF, VSTM1, GLDN, SLC27A2, COL4A5, SCARNA2, DSP, CXCL12, RND2, SHLD1, LANCL2,
ODAPH, HBEGF, COL5A3, TRPA1, ALDH1A2, COLEC12, C1QL2, EPPK1, TMEM156, GABARAPL1, SAMD9L, PLEKHH2, AKR1B10, CYP4A22, LOC100131366, TNFAIP2, FAM120A2P, ACTL10, FCRLB, RDM1, GPR4, GLRX, LOC401052, FAM78B, CIDEA,
INSYN2A, PSG1, SMIM43, BMP2, ISLR, ANXA13, TDRD12, RASSF2, DMP1, OR5K2, AMIGO2, DEPP1, CMTM8, KCNJ6, DIO1, GPR32, PNLIPRP2, HTRA3, SLC1A3, KCNE3, ADRA2A, MYLK4, UPP1, C1QTNF1, NSUN7,
CHSY3, MMP16, GAL, MMD, DAPK1, IMPA2, LOC339929, BEX3, PAMR1, PSG2, ESM1, CFH, EDNRB, LAMA2, MICAL2, FLNA, SAT1, TPM1, KIAA1549L, KLHL24, EXPH5, FABP3, TIE1, PLEKHB1, PLEKHA6,
BDH1, FIBIN, RPRM, RETN, KCNK5, SPOCD1, SCARA5, LILRA6, IL17B, SLC1A4, VMO1, NPR3, LOC150786, SLC27A4, LOC440900, LINC00312, LRRK2, A2ML1, GALNT17, OR7G3, SLC26A4, GBP2, KLHL10, SIDT1, MAP3K8,
FBLN1, WNT5B, ANGPT2, FABP12, TACR1, AMTN, TM4SF19, LOC100128977, PLEKHA7, RGCC, DOP1B, PRKAA2, DHRS2, PDE7B, TMEM192, COX4I2, NRN1L, SNX10, NTF3, HLA-DMA, AMPD3, TRIL, SLC44A4, ADAM12, SULT2B1,
CD163L1, NCOR2, H2BC7, FJX1, SNORA2A, LPL, EDN1, RGS7, SP110, PSG3, KLF2, SYNPO2L, YIF1B, AKR1B15, GPRC5B, YPEL1, SOHLH1, PYDC2, NSG1, TAS2R41, GALNT8, KCNU1, SFRP2, PPM1J, MCTP1,
FAXDC2, NFKBIZ, ZNF90, PDCD1LG2, GSTM5, CIRBP-AS1, SLC9A9, FLVCR2, LYPD3, VEGFC, BCO2, SPRR2A, SYCE3, CORO2B, RSAD2, BBOX1, C1S, RBP4, GRAMD1C, ABCC6, NME1, HSPA2, TMEM170B, SHISA3, NOXA1,
RPL22L1, BCL3, MFAP3L, RPL27A, NAV2, KLRC3, AEBP1, TNFRSF12A, PLCB2, EEF1B2, HSPD1, DNAJC12, PRR5L, CNGA4, TMEM178A, GPR156, CLIC1, SAMD5, MAGEA5P, ABHD8, SCN9A, GASK1B, RNF213, FILIP1, GDF15,
GSTO2, NEAT1, CCDC89, CYP39A1, CAPN12, KASH5, ZNF436-AS1, MYOZ1, RRAD, CXCL5, LOC92973, IFIT3, TENM4, CFHR3, DPYSL3, MORN5, STC1, COXFA4L3, MCOLN2, PLAG1, ODAD4, ZNF662, INHBB, FAM241B, KCND1
